Organism: Homo sapiens
Source: Harmonizome dataset LINCS L1000 CMAP CRISPR Knockout Consensus Signatures
Set type: gene perturbation
Association: gene-gene associations by differential expression of gene A following perturbation of gene B
Measurement: gene expression by L1000 assay

Increased expression (250):
WASHC4, EIF1AY, HK1, FGFR3, ADD3, METRN, GATM, ZBTB18, RPS4Y1, SPARC, LTBP1, SFRP1, ARG1, KDM5D, SORL1, STK10, DNAJA3, TMT1A, ANXA6, CSF2RB, HBB, SRC, PTPRZ1, NTS, CLC,
HERPUD1, CYP4F3, S100A12, CCNF, DPYSL3, HAL, C7, LTA4H, MEIS2, OLFM4, RAPSN, ALDH2, L1TD1, HNRNPA3, LRRC17, NAV2, DCXR, DNMT3B, LIN28A, ATP1A2, HSDL2, SLC35E2B, PTCH1, S100A7, ANP32E,
DACH1, MYBL2, DDR2, F12, NANOG, BCHE, HPF1, LIG1, GPX1, PDZRN3, BIRC5, SDC1, SLC25A37, UPK1A, EIF4B, BPHL, VCAN, B3GNT1, IGF2BP3, COL1A2, TBX3, ID4, HNRNPH3, RLIG1, SORD,
ALDH6A1, ZC3H13, IARS2, PDIA3, CARMIL1, KRCC1, PRG2, COL4A3, PPP1R3C, SRGN, DLGAP5, FABP7, THYN1, TECR, CPS1, KCNJ15, TARDBP, NQO2, TYRP1, CDH1, CDCA4, ANKS1A, SRPX, HYOU1, LUC7L3,
MYH10, SYNE2, RGS20, GINS1, HELLS, FCN1, IDH2, HADHA, IFT81, WWTR1, CDKN1B, PFKM, MYBL1, NEBL, PCYOX1L, KRT2, UNG, KRT1, RRS1, PAN2, IMPA2, HSD17B4, PRIM1, NEIL3, KIF20A,
ERAP2, FADS1, EPHB2, DHTKD1, MPO, FBXO5, SERPINE2, ASCL1, MTHFD1, BRCA1, QKI, MLEC, AFF1, NETO2, VPS35, MBOAT7, PSIP1, USO1, SALL2, COQ2, ARHGAP32, AHSP, WDFY3, LRIG1, CSGALNACT1,
CCNA2, FANCI, ERLIN2, ANK2, GLO1, MS4A3, NCAPD3, PBX1, SLC2A4RG, BCL11A, ATP2A2, MAT2A, PRPF4, GRAMD1C, COQ8A, SPCS3, CRIP2, DDX46, SF3B3, BRD3, WNT5A, ZNF423, ZNF589, GPM6B, DDX3Y,
HDAC6, ACADVL, FBXO11, PKIA, MTMR11, OXCT1, RHOT1, HEY2, PYGB, LCN2, ACP3, GPM6A, MSL1, GLDC, ICMT, ZNF274, ALDH9A1, TMEM38B, LRRC20, PAH, DEFA4, ARL6IP1, TCFL5, HNRNPD, USP48,
MARCKS, NPAT, PAMR1, FSTL1, PF4, LORICRIN, GPSM2, ABCC4, MYCL, GRB14, TCEAL2, DYNLT1, TOB1, PRKD1, RAD54B, FHOD3, HBD, ASF1B, MGAM, NEDD4, PEX6, FTO, ALDH4A1, PRDX2, EIF2AK2,
SLC37A4, XPO7, CLIC3, CTSK, BANK1, CBR4, POU5F1B, HILPDA, KIFC1, AKAP11, COASY, TMEM47, DHFR, FRAT2, LMNB1, DCUN1D4, SNX5, KIF1B, GJA1, VWA8, SLC4A1, CBX5, NR2F1, ZDHHC6, PCNT

Decreased expression (249):
HSPA1A PTGS2 TM4SF1 COG7 CASP7 ASS1 FN1 RGCC SLC38A1 CRABP2 TCTA CLEC2B MMP1 H2BC12 KRT19 GPRC5A H2BC5 GSN GADD45A PEG10 YBX3 EGR2 GCNT3 CD55 FABP5
DYNLL1 CITED2 PROM1 ISG15 CP KRT17 MMP7 TGFA RRAGC C1QA H1-2 XIC TENT5A CXCL8 PHLDA2 SLC7A11 IFI27 CDKN1A CHGB ASNS NR4A2 A2M INPP4B DEFB1 SMPDL3A
POLDIP2 AHR NEU1 INHBA CLCA4 EPS8 MEN1 AMDHD2 TIPARP CXCL13 NEFM IL6 LGALS13 CTSL ARHGEF3 DENND1B ADM PLK2 IFIT1 CCN3 FOLR1 PARP12 GIMAP6 TFPI2 MXRA7
GALNT14 IFI44L SLC31A2 PRSS8 GDE1 FHL2 NPIPB3 KLF4 CA2 ISG20 ARG2 C1QB PMAIP1 PPP1R15A POSTN KRT14 IGLL1 MYC TMEM135 TCIM TLK2 KRT18 DNAJC12 TAX1BP3 LY6E
PERP TPM4 GABARAPL1 SLC6A14 CMAHP TIMP1 H2BC9 RCAN1 GNA11 KRAS PRSS21 HMOX1 TPD52L1 RELB NNMT CD69 LITAF IFIT3 PELO FMOD PLXND1 CD14 ALDH1A1 TGFBI MUC5B
RFTN1 TSPAN1 WT1 TRIB2 RCAN2 GPNMB S100A14 CXADR WSB2 ALOX5AP SERPINB2 RETREG1 MXRA5 CDK7 CFB CD7 AIM2 SLC39A8 TPSAB1 ADGRG2 EMP1 TXLNA MMP3 MFAP5 SNAP25
MRPS30 MS4A12 JUNB PHACTR2 CCNA1 DDA1 SDC2 LY96 EPAS1 AKR1C2 MALL SST DUSP1 HOXD1 ETHE1 CHKA HSPE1 CHI3L1 RNF19B SAT1 SH3GLB1 SAMD9 YWHAH TAPBPL DUSP5
DUSP14 LAMB3 AKAP12 NR4A3 PTGER4 WASL RGS16 SOX4 RAB9A IFI44 ENPP2 RNFT1 PRSS23 CCDC88A CLEC3B MMP10 DNAJB2 RTP4 SIX2 CST1 MAP7 CCL8 SGCE CLIC5 ARMCX3
BPIFA1 SLC1A3 DERL1 ZBTB35 SYT1 KIF5B SERPINI1 TNFSF10 MAGEB2 NEAT1 LSM5 CLDN7 AKIRIN1 OR7E14P AQP8 CSTA H2AC6 SLC2A3 AQP3 VEGFA KLHL24 GARS1 ELL2 FRMD4B RAB7A
AGPS ADO NPY1R RNF125 RPS6KA3 GCG FGG MX1 MLLT11 RNF128 OLFML2A RAB1A IL13RA2 VAMP8 ZEB2 COPS7A NUPR1 ABCB1 RGS2 PTK2B CCDC86 ATP8B1 CHN2 MIR22HG

Gene list: ATP8B4
ATPase, class I, type 8B, member 4. This gene encodes a member of the cation transport ATPase (P-type) family and type IV subfamily. The encoded protein is involved in phospholipid transport in the cell membrane. Alternative splicing results in multiple transcript variants. [provided by RefSeq, Jan 2013] (NCBI Entrez Gene Database, 79895)
Link: https://ncbi.nlm.nih.gov/gene/79895
